Organism: Homo sapiens
Source: Enrichr library LINCS L1000 Chem Pert
Set type: genes differentially expressed after treatment with a drug or compound
Resource: https://clue.io/

Up-regulated or higher (3):
HNMT, SLC1A3, TARBP1

Down-regulated or lower (13):
- LYZ (lysozyme)
- EPCAM (epithelial cell adhesion molecule)
- ACTA2 (actin alpha 2, smooth muscle)
- DCN (decorin)
- DUSP5 (dual specificity phosphatase 5)
- IGF1R (insulin like growth factor 1 receptor)
- BHLHE41 (basic helix-loop-helix family member e41)
- TBX3 (T-box transcription factor 3)
- FGFR1 (fibroblast growth factor receptor 1)
- TES (testin LIM domain protein)
- LAMC2 (laminin subunit gamma 2)
- NPTX2 (neuronal pentraxin 2)
- PAN2 (poly(A) specific ribonuclease subunit PAN2)

Set: LJP008 A549 24H-GSK-J2-0.04
